# ronidazole-6134

Organism: Homo sapiens
Source: Harmonizome dataset CMAP Signatures of Differentially Expressed Genes for Small Molecules
Set type: small molecule perturbation
Association: gene-small molecule associations by differential expression of gene following small molecule perturbation
Measurement: gene expression by microarray

Increased expression (99):
PER3 FAM149A CRYAA HEXIM1 SERPINB13 PKDREJ NUDT18 BTBD18 SOCS7 SIRT3 RHAG RUNX1 CPN2 TMPRSS3 CR1 CD79B CFAP69 SLC9A5 MYL10 CFAP45 FLJ11292 ESR1 SAFB2 GAST TSHR
ABCA2 NTN1 ITGA10 TREM2 IL17RC SYNDIG1 UCP3 SNX24 TAF6L NRDE2 ZNF518A USP46 SLC12A4 PMCHL1 A4GNT BTRC CDH2 F2RL3 LPAR3 ALOX5 ZNF79 ATP2B2 EMP1 SFTPC SOX4
TMC7 TRPC1 ANGPTL2 THBD AAGAB MYRF TAAR2 EIF1 AMDHD2 TMEM132A ADGRG2 PALLD EFNB2 KLK1 COL4A3 ST7L UBE2I CCNK EDIL3 EGR3 C19orf73 H2AC16 EPHB2 ICA1 MARCKS
PCSK6 BMERB1 EFNA4 RAB15 PDGFB ERBB3 CCDC85C SYNJ2 RARA CFAP70 FLOT1 FBXW10B SPTBN1 PAQR5 EFNA5 IL11 FUT6 DSCAM DNAJA4 PGLYRP4 SPHK2 EXOSC2 SV2B KCNJ14

Decreased expression (98):
- SLC41A3 (solute carrier family 41 member 3)
- APOBEC1 (apolipoprotein B mRNA editing enzyme catalytic subunit 1)
- SMR3A (submaxillary gland androgen regulated protein 3A)
- PAFAH1B2 (platelet activating factor acetylhydrolase 1b catalytic subunit 2)
- RAC3 (Rac family small GTPase 3)
- ZCWPW1 (zinc finger CW-type and PWWP domain containing 1)
- ZNF345 (zinc finger protein 345)
- CAPN5 (calpain 5)
- ATP8B2 (ATPase phospholipid transporting 8B2)
- ARG1 (arginase 1)
- ALG12 (ALG12 alpha-1,6-mannosyltransferase)
- MRNIP (MRN complex interacting protein)
- ZNF276 (zinc finger protein 276)
- NCALD (neurocalcin delta)
- STAG3L4 (STAG3 cohesin complex component like 4 (pseudogene))
- PARP16 (poly(ADP-ribose) polymerase family member 16)
- PGP (phosphoglycolate phosphatase)
- CDR2L (cerebellar degeneration related protein 2 like)
- FAM222B (family with sequence similarity 222 member B)
- NEAT1 (nuclear paraspeckle assembly transcript 1)
- ZBTB6 (zinc finger and BTB domain containing 6)
- H1-6 (H1.6 linker histone, cluster member)
- TTC33 (tetratricopeptide repeat domain 33)
- LPAR4 (lysophosphatidic acid receptor 4)
- ARMC7 (armadillo repeat containing 7)
- WASF3 (WASP family member 3)
- TIMP2 (TIMP metallopeptidase inhibitor 2)
- KCTD7 (potassium channel tetramerization domain containing 7)
- VN1R1 (vomeronasal 1 receptor 1)
- BTF3P12 (basic transcription factor 3 pseudogene 12)
- RSPH14 (radial spoke head 14 homolog)
- LOC157562
- ZBTB48 (zinc finger and BTB domain containing 48)
- SPRY1 (sprouty RTK signaling antagonist 1)
- MPDU1 (mannose-P-dolichol utilization defect 1)
- GK3 (glycerol kinase 3)
- PPM1H (protein phosphatase, Mg2+/Mn2+ dependent 1H)
- ZFYVE16 (zinc finger FYVE-type containing 16)
- EYA3 (EYA transcriptional coactivator and phosphatase 3)
- SLC12A6 (solute carrier family 12 member 6)
- ERN2 (endoplasmic reticulum to nucleus signaling 2)
- SIGLEC9 (sialic acid binding Ig like lectin 9)
- RAB33A (RAB33A, member RAS oncogene family)
- JADE3 (jade family PHD finger 3)
- OMG (oligodendrocyte myelin glycoprotein)
- OPA3 (outer mitochondrial membrane lipid metabolism regulator OPA3)
- ACP3 (acid phosphatase 3)
- LOC390998
- HIRA (histone cell cycle regulator)
- FANCF (FA complementation group F)
- ACOX2 (acyl-CoA oxidase 2)
- RPL13P5 (ribosomal protein L13 pseudogene 5)
- H2BC10 (H2B clustered histone 10)
- MAP3K2 (mitogen-activated protein kinase kinase kinase 2)
- HDHD3 (haloacid dehalogenase like hydrolase domain containing 3)
- LRCH1 (leucine rich repeats and calponin homology domain containing 1)
- PIGL (phosphatidylinositol glycan anchor biosynthesis class L)
- MAP6D1 (MAP6 domain containing 1)
- CD70 (CD70 molecule)
- EMSY (EMSY transcriptional repressor, BRCA2 interacting)
- FAM86C1P (family with sequence similarity 86 member C1, pseudogene)
- GUSBP3 (GUSB pseudogene 3)
- IFNAR1 (interferon alpha and beta receptor subunit 1)
- CPVL (carboxypeptidase vitellogenic like)
- TCTN1 (tectonic family member 1)
- ASPN (asporin)
- ZNF675 (zinc finger protein 675)
- MINDY3 (MINDY lysine 48 deubiquitinase 3)
- TFAP4 (transcription factor AP-4)
- TBX19 (T-box transcription factor 19)
- IPO8 (importin 8)
- MOCS3 (molybdenum cofactor synthesis 3)
- TRPS1 (transcriptional repressor GATA binding 1)
- GNG7 (G protein subunit gamma 7)
- EEF2KMT (eukaryotic elongation factor 2 lysine methyltransferase)
- ANXA3 (annexin A3)
- EMILIN2 (elastin microfibril interfacer 2)
- CORT (cortistatin)
- POLL (DNA polymerase lambda)
- VNN2 (vanin 2)
- LOC730101 (uncharacterized LOC730101)
- CRABP2 (cellular retinoic acid binding protein 2)
- PHC1 (polyhomeotic homolog 1)
- METRN (meteorin, glial cell differentiation regulator)
- MAP3K8 (mitogen-activated protein kinase kinase kinase 8)
- COLQ (collagen like tail subunit of asymmetric acetylcholinesterase)
- KIF17 (kinesin family member 17)
- TAOK1 (TAO kinase 1)
- SLC9A8 (solute carrier family 9 member A8)
- HEMK2 (HemK methyltransferase 2, ETF1 glutamine and histone H4 lysine)
- GSPT2 (G1 to S phase transition 2)
- MAP3K1 (mitogen-activated protein kinase kinase kinase 1)
- SCUBE3 (signal peptide, CUB domain and EGF like domain containing 3)
- COQ6 (coenzyme Q6, monooxygenase)
- RAB3A (RAB3A, member RAS oncogene family)
- ANKFY1 (ankyrin repeat and FYVE domain containing 1)
- KANSL1L (KAT8 regulatory NSL complex subunit 1 like)
- TEP1 (telomerase associated protein 1)
